Organism: Homo sapiens
Source: Enrichr library LINCS L1000 Chem Pert
Set type: genes differentially expressed after treatment with a drug or compound
Resource: https://clue.io/

Up-regulated or higher (34):
PHC1, SASH3, NR4A1, IGHMBP2, PIP4K2A, ZBTB24, HSPA1L, L1CAM, KDM4A, CYP1A2, RNF19B, PRR16, TAF6, PSG3, ANK1, NR4A3, ULK2, TGM2, KCNA3, COL9A3, XK, ATP6V0A1, NR0B1, GRK6, LOC100131298,
MICOS10P1, COX7C, RPAIN, PRR14, NOX1, NPAS2, EID1, CLOCK, LGR4

Down-regulated or lower (70):
ABCA5, ABCA6, ABCD2, ABCF1, ADCY10, ANXA11, ANXA5, AQP1, ARHGAP25, ARHGAP35, ARID5B, ASIC2, ASMT, ATPAF2, BCR, BNIP3L, BSPRY, CA12, CAMK1G, CARMIL1, CASP3, CCDC33, CCN2, CCND3, CCT8,
CEP83, CHI3L1, COPS7A, CTRL, CYLD, CYP2A7, DEPDC5, DNAJA3, DNAL4, EED, EGFR, EIF4E2, FAM13A, FAM149A, FGFR2, FOXA2, FTCD, GINS4, GJB1, GRM2, GYS1, HDAC6, HROB, IGFBP2, JMJD6,
JPT2, KIF14, KLHL21, LYRM1, MAP2K5, MELK, METRN, NNT, NPRL2, OXA1L, PAXBP1, RAB3GAP1, RAD51C, RHOV, SH3BP5, SLC25A14, SMNDC1, STAT5B, TIMP2, TMCO1

Gene set: CPC009 PC3 6H-BRD-K81814927-10.0
